# CPC004 HEPG2 6H-ch 55-10.0

Organism: Homo sapiens
Source: Enrichr library LINCS L1000 Chem Pert
Set type: genes differentially expressed after treatment with a drug or compound
Resource: https://clue.io/

Up-regulated or higher (50):
ACAA2, ADH5, AK2, ALDOB, ANK1, ANKRD12, APBB2, ATG10, B3GALT1, BNC2, BSPRY, CACYBP, CASKIN2, CD81, CDHR1, CLEC7A, CLN3, CLN5, CREB1, DICER1, DLEC1, EHD1, EIF5A, ELOVL6, EP300,
ERGIC3, ERLIN1, FN1, HADHA, HSP90B1, LAMB4, LRP10, MAP2K4, MBNL2, MELK, MTCL1, NQO2, NREP, PHGDH, PTBP2, PTK2B, RBM15B, RFPL2, RIMS2, SLC29A1, SLC5A6, SMC1A, SPR, SYNGR3, VPS26C

Down-regulated or lower (37):
- ABI2 (abl interactor 2)
- ADK (adenosine kinase)
- AGPAT5 (1-acylglycerol-3-phosphate O-acyltransferase 5)
- APOA1 (apolipoprotein A1)
- ARID5B (AT-rich interaction domain 5B)
- BECN1 (beclin 1)
- BLNK (B cell linker)
- C11orf71 (chromosome 11 open reading frame 71)
- C2orf72 (chromosome 2 open reading frame 72)
- CACNB2 (calcium voltage-gated channel auxiliary subunit beta 2)
- CAPNS1 (calpain small subunit 1)
- CAPRIN1 (cell cycle associated protein 1)
- CENPS (centromere protein S)
- CEP135 (centrosomal protein 135)
- CMPK1 (cytidine/uridine monophosphate kinase 1)
- COG7 (component of oligomeric golgi complex 7)
- CPNE3 (copine 3)
- DEPDC1 (DEP domain containing 1)
- DKK3 (dickkopf Wnt signaling pathway inhibitor 3)
- DUT (deoxyuridine triphosphatase)
- EID1 (EP300 interacting inhibitor of differentiation 1)
- ELAVL1 (ELAV like RNA binding protein 1)
- EXT1 (exostosin glycosyltransferase 1)
- GRIN1 (glutamate ionotropic receptor NMDA type subunit 1)
- IGFBP1 (insulin like growth factor binding protein 1)
- IGFBP2 (insulin like growth factor binding protein 2)
- ITCH (itchy E3 ubiquitin protein ligase)
- JPT2 (Jupiter microtubule associated homolog 2)
- KCNK5 (potassium two pore domain channel subfamily K member 5)
- LAGE3 (L antigen family member 3)
- NUDT21 (nudix hydrolase 21)
- RAP1GAP (RAP1 GTPase activating protein)
- USP6NL (USP6 N-terminal like)
- WNT7A (Wnt family member 7A)
- WSB2 (WD repeat and SOCS box containing 2)
- ZKSCAN5 (zinc finger with KRAB and SCAN domains 5)
- ZNF10 (zinc finger protein 10)
